CPC006 SW948 6H-pik-90-10.0
Homo sapiens, Enrichr library LINCS L1000 Chem Pert

Set type: genes differentially expressed after treatment with a drug or compound
Resource: https://clue.io/

Up-regulated or higher (51):
ACTL7A, ADK, APOC4, APOD, ASMT, ATG5, ATP6V0A1, ATXN1, BAG3, CAPRIN1, CCDC25, CGA, COL4A3, CTSL, CTTN, DGAT1, DHX9, DPT, DYNC1LI2, EBP, ELOVL6, FGA, GAR1, GNL3L, HSPA13,
IMPG1, ITCH, KCNA2, KCNK7, KPNA6, KPNB1, L1CAM, MAP7, MAPKBP1, MFNG, NR4A3, PGGHG, PLEKHH3, PPBP, PPFIBP2, PRKX, PTMA, RACGAP1, RASGRF1, SGF29, SIGLEC8, SPATA6, TAX1BP1, ZNF365, ZNF93,
ZRSR2

Down-regulated or lower (35):
HEMK1, BCL7A, CD81, CA12, CD7, COBLL1, PRKACA, C9, CRYZL1, RXYLT1, NREP, ASAP3, FRS3, EML3, EED, IL6ST, DSN1, ZSWIM1, CRTAP, ZSCAN5A, ANKRD12, DLEC1, SH3BP5, CNOT6, DLGAP1,
ATP2C1, C5, BMP1, PAK6, BZW1, AGGF1, DEPDC5, ATP2B2, MELK, BCAT1
